# DNA Damage Repair: Cell-Cycle Checkpoint Regulation CHDI110

Organism: Homo sapiens
Source: Enrichr library HDSigDB Human 2021
Set type: gene signatures collected for Huntington's disease research
Resource: https://www.hdinhd.org/

Genes (20):
- TP53 (tumor protein p53)
- ATF1 (activating transcription factor 1)
- CHEK2 (checkpoint kinase 2)
- CSNK2A1 (casein kinase 2 alpha 1)
- RAD1 (RAD1 checkpoint DNA exonuclease)
- TDP1 (tyrosyl-DNA phosphodiesterase 1)
- CDKN1A (cyclin dependent kinase inhibitor 1A)
- BRCA1 (BRCA1 DNA repair associated)
- HUS1 (HUS1 checkpoint clamp component)
- CSNK2A3 (casein kinase 2 alpha 3)
- XRCC1 (X-ray repair cross complementing 1)
- MAPK8 (mitogen-activated protein kinase 8)
- CHEK1 (checkpoint kinase 1)
- ATM (ATM serine/threonine kinase)
- RAD17 (RAD17 checkpoint clamp loader component)
- ATR (ATR checkpoint kinase)
- RAD9A (RAD9 checkpoint clamp component A)
- GADD45A (growth arrest and DNA damage inducible alpha)
- EGFR (epidermal growth factor receptor)
- ABL1 (ABL proto-oncogene 1, non-receptor tyrosine kinase)
